Organism: Homo sapiens
Source: Harmonizome dataset GEO Signatures of Differentially Expressed Genes for Transcription Factor Perturbations
Set type: transcription factor perturbation
Association: gene-transcription factor associations by differential expression of gene following perturbation of transcription factor
Measurement: gene expression by microarray

Increased expression (416):
TMC8 BTBD19 XRCC5 GOSR1 IGF2BP3 TRIM24 NAA35 CSMD1 ZNF558 SLC49A3 CEACAM5 RDX HKDC1 PAPOLA TAL1 FHL5 PDP1 CEACAM6 RAB18 SPIRE1 TAFA2 C6 SCP2D1 ERP44 SCGB1D2
CYSLTR1 CXCR5 PLCB1 TBC1D9 HMOX1 KIAA1654 GSK3B GYPA TMEM151B SLC16A6 GALC METTL14 NCOA4 FRMD6 PER3P1 OCM2 ZMAT3 CCL22 CDKN1A CD84 CCNC DPP4 PLIN4 CCDC117 RNF38
DNAH3 LOC1720 MED26 HMGCR SYVN1 VEZF1 TOMM70 BTLA MGC40069 NUP58 TRNP1 GCM1 VRK3 CYSRT1 DCTN5 BCCIP GPATCH2L ZNF136 CAMK2D EIF3CL SOX13 EPC1 USP14 GCLC MED7
ABCG2 PPP2R5C LOC400622 CDC14B GNG12 HSPH1 DKFZP547J222 MYO1B AIF1L MAP3K13 STX6 SRGAP3 OR1G1 CBLB ORC3 SCARA5 SPZ1 LINC00598 EPB41L4B TRIM50 FNBP1L GM2A PEDS1 METAP2 LIPG
G6PD LRRC31 DNPEP RBMS1 RAP2C NEBL NDEL1 WDR82 IFIT1 SQSTM1 DDAH1 CCNYL1 AKR1B10 DYNC1I2 SEL1L3 CAMTA1 EIF5A2 CYP1B1 PRDM4 C11orf58 MYO7B SNX20 MFAP1 KLHL9 MAT2B
AGO1 TRHDE STK24 SNX1 AGFG2 PARVA SSU72 HLA-A TRAF3IP2-AS1 AAGAB OSBP UBE2H PLRG1 ESYT3 TXNRD1 SPI1 FLJ00290 CYTH3 SPHK1 FZD5 ERICH5 STAM2 MKX TMTC4 SLC43A3
TINCR ANKUB1 FNDC8 PRKAG2 CHRM3 SFMBT1 INSIG1 LRATD1 TGM2 ZNFX1 FECH TAPT1 SLC7A11 IDS CAPN2 TOP1 HCG18 PANX2 KIF13A HLA-B ARL17A ENSA ASB6 PDLIM5 VCP
PDE5A CMTM3 ZNF436 HIF1AN GSR SLC9B1 MAPRE3 TRAM1 UBE2Q1 WWC2 IL4R BAG3 KDM7A ST14 FKBP15 RMND5A ELF4 PLEKHB2 SP110 CTNND2 ERVH-6 GAPVD1 PACSIN2 TPSB2 SMOX
TGFBI RPA2 LBR DIS3 STX12 PTGFR TOMM34 GULP1 MUC20 PMP22 PRR14 FLNA AKIRIN2 RALB ZBTB4 LOC339978 HERC3 FLCN HSPA1A GAS7 LZIC HNRNPH1 PHYHIPL PRKCQ DKFZP434E1119
CD200R1 ME2 COL6A1 NECAP1 SPATA18 SOD2 CAMK2A CNST ZZEF1 E2F6 GUCY1A1 PLA2G5 LYSMD3 STAG1 TFEC ZNF425 RIGI PRSS58 SMAP1 ZNF800 GPAT3 GNS UBE3A ARHGAP22-IT1 LSG1
VSX1 RBM48 NCOA3 LRRC8D NORAD LOC100507165 SDCBP2 LHX5 FAM3D RCOR3 PHTF1 COX15 PGM2L1 SYNPO2 DENND11 ATP6V0A2 REPS1 HNRNPU IL6ST ZKSCAN5 ACTR3BP2 TNNT2 RPS6 MSL1 MYH9
ITGA1 CAGE1 RAP1GAP PARP6 CHI3L1 GNL3L HPCAL1 TACR1 OR9A1P KRAS UBQLN1 TUSC3 LRRC52 MYO5A PARP12 ARIH1 M6PR TSLIG2 COPS8 FOXN3 RRAGA HS1BP3 SEC23IP EPB41L4A SHROOM2
DGKE CLXN LIMD1 MAPK1IP1L CNOT8 GABRB2 TBX19 SLC25A44 ALAS1 GNPDA1 SLC9A6 NCR2 TES PPP2CA ZNF675 PGGT1B BEX2 SLU7 LINC00560 CASP1 MATCAP1 MS4A8 DENR RPS6KA4 ABLIM1
HACL1 ACOX3 RAB11FIP1 PPID RDH10 FBXO30 MLH1 OGDHL ACTR3 MKRN1 STAT1 B3GNT2 RHOU STX16 ADAM17 PLA2G4A PLA2R1 PIP4K2A STK3 LASP1 SHISA2 SDCBP MAP2K3 ATP6V1D NNT
SHISAL1 ITIH3 PDPK1 NMT1 VPS39 TACC1 HAL CCDC85A PSMC4 ZDHHC8 NFATC2 DYM SEPTIN2 TMEM144 L3MBTL1 HBE1 LOC100286922 RNF6 PCTP NMRK1 SH3RF3 XPA GBA2 PSAP C5orf47
ZNF460 GCKR HABP4 ASAH2B ABHD2 LOC100126784 CADM1 LGALS8 CHST15 ISY1 LYPD1 GPHB5 PALS1 CLNS1A ZSWIM6 RALGPS1 NFATC1 HSPA12B HIPK1 TMPRSS11B GRB2 APOL1 LONP2 KCTD7 ARHGAP20
WAPL NBR1 MYH10 PDCD6IP TMEM33 SAMD9 TRD NRN1 CAST CLN8 CPEB4 CCDC71L TNFAIP3 ANKRD27 RPAP3 ARL8B

Decreased expression (594):
GFRA1, ESR1, SNRPG, IMMP1L, COXFA4, REEP5, SNRPD2, TUG1, PFKM, TMEM106C, TAOK1, BNIP2, ITGB3BP, CUEDC2, OVCA2, COA5, TFF3, DPY30, GINS2, RASEF, NPTN, TMEM64, CALM1, WASHC3, ATP5MJ,
TAF9, VASH2, PCLAF, NDUFB9, NDUFC1, KGD4, ESD, RPL34, SNHG5, COL12A1, CYRIA, ERH, NAA38, UQCC2, C21orf58, TATDN3, TPD52, TIPIN, RPL3, RBP7, RACK1, SACS-AS1, COPS9, PKIB, RPL7L1,
ZMYND11, CENPU, FMC1, ITGAE, LYRM4, ELP2, RPL23, HMGB3, TMEM126B, CDKN3, RRM2, JPX, TAF3, ARMCX6, PDK3, ELK4, MICOS10, PBK, DYNLL1, SUZ12, TMEM126A, KITLG, DEGS1, CCR2, EFNA5,
CMC2, IER3, POLR1H, CSNK1G2, BTN2A2, RHOT2, ATF7, HIPK2, GCSHP5, PFDN5, ADCY1, MDH1, INSRR, LGALS1, PARPBP, LYPLAL1, ICMT, PRUNE1, TOLLIP, METTL16, ATP5MC1, ASB4, UQCRQ, ARID2, ADRA1A,
UACA, FHL1, SULF1, HACD1, PLAAT5, H2AZ1, FNTB, SYNGR1, INO80B, TRPS1, TWF1, TMEM107, SHISA9, NDUFB2, RDH11, RAD51C, MYOF, OLA1, CCDC183, FRAS1, KIF14, CNIH4, EGR1, COQ4, CTBP2,
MEA1, TRAK2, PLXDC2, ZNF205-AS1, NRSN2, SIGIRR, SIGLEC7, BCAP29, SCN9A, HMCN1, NAGA, MRPL15, CEP70, STAMBPL1, SLC25A19, SLC20A1, KPNA4, ABHD14A, BTG1, IGFBP3, COA3, LPAR1, TRMT10C, CT83, CD9,
EMP2, ACOT1, OTUB1, PCIF1, MRPL36, H4C9, LOC100288911, MKI67, SRGAP2C, HCFC1R1, MSI2, NCR3, ZNF271P, UBE2L3, LATS1, GMNN, ID2, STAU2, NSMCE4A, KIF2C, MAN1A1, CRIPT, DUSP6, CDK1, ELOVL2,
VPS29, TRIQK, PRKCB, OSTC, CISD1, SEC11A, ATP2C2, FCF1, TUBA1B, ENTREP1, LOC283588, STMP1, MT2A, BMAL2, QTRT1, NDUFA3, KLF14, FAM224A, UGGT1, RAB31, RPL9, STBD1, AK8, MME, MYLIP,
GPR39, NDUFB1, SLC5A3, ELAPOR1, SELENOW, AAMDC, SOBP, GRB14, SDHC, TNPO2, PDIA3, USP45, EEF1E1, ASPHD2, FGFR1OP2, IVNS1ABP, NUDT7, LRRC37A3, DTL, NBEA, LNPK, BRIP1, TXNDC17, LOC728730, CD44,
MBLAC1, TIMM8B, ANKS6, SBF1, KIAA1217, ACTR6, CHMP2B, BMS1P2, CLASP1, ABAT, HINT1, ID3, YIPF6, KIF20A, MED13L, TYMS, PLEKHF2, CKLF, TASOR2, NDUFB11, HAUS5, TOMM20, HMGN3, RPL38, POLN,
REXO2, MIX23, DSCR10, DUS2, KPNB1, TPRKB, DDX6, ABT1, ADPRM, PSMD12, COX7A2, TLE2, NFIC, ADAM10, ENTPD5, CEP78, TFDP1, NPSR1-AS1, RNASE4, ANKH, RHOA, MRPS2, MSH6, LOC401320, DNAJC19,
GPLD1, CYCS, HMGB1, TMSB15B, FAIM, H4C8, RECQL4, PIAS3, C22orf39, SLC1A2, S100A16, KIF15, RNF7, IFNA6, ELOVL5, SRSF6, ELAPOR2, SVBP, FAM111B, ALPI, TRIP13, MCFD2, TIMELESS, CRNDE, PHF19,
FEN1, MTLN, NFKBIA, SPCS3, LIN7C, SIRPA, DRAP1, PTBP1, TMF1, RPL23AP82, SRSF5, WDR6, MREG, USP48, SLC5A6, IFT56, NDUFB3, GPX8, CHEK1, KIF23, COX6B1, TMEM67, COBL, POFUT1, WAC,
RAP1GAP2, GGH, CYB561A3, MAD2L1, PRPF40A, NETO1, ACVR1B, C19orf33, FAM153A, FAM162A, RMI2, MCEE, GTF2H5, TRAK1, HIKESHI, ATRX, IFITM10, INPP4B, RPS23, TTL, DIO2, ROMO1, SORL1, PTMA, PRDM6,
SIRT5, SKP1, CYP2E1, TYR, RPL7A, FAM120AOS, KCNIP1, ERBB4, MCM6, GADD45GIP1, ZNF778, BRD4, MTDH, MDP1, CACNG6, RSF1, UROS, CATSPER2, HEXIM1, SNHG17, PXN-AS1, NAT8, ZBTB20, SPCS1, RPL36A,
INTS13, ATP6V1G3, CTNS, GSTK1, SLC35E1, UCK2, VMA12, NPR2, SSR4, RAB26, FSCN1, CENPM, TMT1A, CKS2, RAPGEF2, C12orf75, WDR53, SERF2, ATP5ME, RIN3, RPS26, BARD1, XIST, RPS20, AKAP8,
TBCC, LOC100506870, CDC42EP4, LOC100130938, TSPAN6, ATP5PO, RPL36AL, TLE1, OLFM3, ALG8, TMEM14B, ATP5MK, LSM7, HIP1, PTTG1, GAS5, SLFN13, MCM3AP-AS1, ATP5MC2, NCAPG2, IER3IP1, SAMD4A, TRMT5, ANAPC10, OR5L2,
ANAPC16, COX7B, RPS7, USP5, ARHGEF26, GEMIN6, NCAPH, ADIPOR2, NLRP13, PDGFRL, E2F2, MRPL42, SEMA3B, VBP1, OGA, CCNF, ANXA2, LRP11, WDR1, ZNF24, RRAGD, CHKA, SCARB2, SRXN1, TMEM41A,
SEPTIN5, BECN1, SOCS5, ARID3A, GTF2B, HDGFL3, ALX3, PRSS21, WASHC5, SLC12A7, CATX-1, PAIP2, EPSTI1, ARFIP1, TFIP11, TAS2R7, DDX24, F11R, HLA-F, SPATS2L, DCP1A, YTHDC1, LINC00934, TPM4, NAMPT,
OASL, TRIM3, GFM1, GAREM2, RORA, MBD4, CFAP96, AAMP, AP1G1, LOC400620, DVL3, CELSR1, BNIP3, FXR1, TUT7, PPM1D, UTP3, ARHGEF18, PRRG4, ZNF709, GSN, HPS3, CNOT11, STK38L, GSAP,
RABL3, SFTPB, VIRMA, H2AJ, WDR4, GPR45, ANKRD9, NADK2, OR1Q1, LSP1, GPBP1, APMAP, ME1, NONO, LAMA4, WIPI1, CYB5R1, TGOLN2, FUCA1, TIGAR, CEP89, ATP9A, FMO5, PLPP6, COX18,
GSTCD, HSPA1B, SNAPC1, S100A7, TRIB2, PSEN1, RSU1, DHRS3, RFTN1, TARDBP, KCNJ10, YME1L1, BMPR1B, PATE2, GASK1B, CNOT6L, INSL3, MED17, ENPP5, AP3B1, KCTD2, MAP1LC3A, NOL11, DST, ZNF583,
PSMB8, PPM1B, KCNQ1, DTNA, FERMT2, TKT, CTSL, PHEX, RGMB, PTENP1, PPME1, PHKB, CCPG1, CENPF, RAB7A, IPO8, SYT17, LOC283745, ATP6V1H, GDI1, LOC285857, TRIP12, DDX27, FRMD8, PLEKHA3,
RAP2B, VAT1, NEK6, ERO1A, AEBP2, PLAU, COPS6, NBPF3, TGFBR2, MARCHF5, RAPGEF1, FBXO33, ASB2, HSPA4, TNFRSF10A, FAM241A, CSF1R, HLA-G, TRIM52

Set: esr1_21299862_mcf7_lof_human_gpl570_gds4065
Study: GDS4065
Link: http://www.ncbi.nlm.nih.gov/geo/query/acc.cgi?acc=GDS4065
